Organism: Homo sapiens
Source: Harmonizome dataset Carcinogenome Chemical Perturbation Carcinogenicity Signatures
Set type: small molecule perturbation
Association: gene-small molecule perturbation associations by differential expression of gene following small molecule perturbation
Measurement: gene expression by L1000 assay

Increased expression (8):
- DRAP1 (DR1 associated protein 1)
- MAP2K5 (mitogen-activated protein kinase kinase 5)
- TIMM17B (translocase of inner mitochondrial membrane 17B)
- SIRT3 (sirtuin 3)
- BZW2 (basic leucine zipper and W2 domains 2)
- SRC (SRC proto-oncogene, non-receptor tyrosine kinase)
- SNX11 (sorting nexin 11)
- RFX5 (regulatory factor X5)

Decreased expression (7):
TES, MSMO1, SNX7, RND3, BIRC2, TMEM123, PLK2

Gene set: CRCGN015_MCF10A_48H:G22
4,8-dihydroxy-2-quinolinecarboxylic acid 99.88 um perturbation at 48 h in MCF10A (Carcinogenome)
